Dentate Mesial Lobe Hippocampal GSE71058 1
Homo sapiens, Enrichr library RNAseq Automatic GEO Signatures Human

Study: GSE71058
Set type: genes differentially expressed between conditions of a GEO RNA-seq study

Up-regulated or higher (250):
KMT5C, H2AC25, RHPN1, DGKQ, PPP1R14A, UBE2M, INPP5E, GET4, GNB2, MLXIPL, TMEM134, CHCHD1, POLE4, MMP24OS, CCS, TNFRSF25, BICDL1, FHIP2B, GOLGA7B, EPHB6, WRAP73, TFE3, B4GALNT4, TEN1-CDK3, SLC38A10,
DVL2, ARRB2, SGSM2, IFITM10, TUSC2, C1QTNF4, UAP1L1, BRICD5, TSPAN4, UXT, MRPL41, SREBF1, MESP1, ADGRB2, BOLA1, RP11-231C14.4, IFI27L2, PHLDA3, RASL10A, FAAH, SLC25A28, CHCHD10, PPP1R35, STRC, VEGFB,
ACAP3, METTL26, NECAB3, MRNIP, NBL1, PILRB, RBCK1, RUSC1, MYBBP1A, SLC12A9, DLL3, TRAPPC5, NPDC1, DNAJC30, GRINA, SPEG, ARFGAP1, SRF, GIGYF1, KLHL35, SHFL, RNF112, EMC6, NKX6-2, NME4,
TLCD3B, TRADD, UBXN6, PKMYT1, CTSF, RP11-331G2.6, ADGRL1, RPS9, MZF1, MTCH1, MROH6, SPMIP6, STK32C, COL11A2, A1BG, CIC, TMEM179, LY6H, CC2D1A, SAC3D1, CHGA, ATP5F1D, UPF1, GNB1L, MZT2B,
DEXI, NPIPP1, MICALL2, CAPN10, AC093838.4, SNTA1, SPPL2B, C1QL2, SLC1A6, PYDC1, ANKRD13B, CCNQ, PLEKHM2, TRIM54, TFEB, DVL1, HINT2, REX1BD, GPC1, ZGLP1, PKD1, KIAA0930, TMEM259, DAGLA, RP11-402P6.13,
BRAT1, SLC27A5, USF2, WNT10A, TOMM7, ITGA7, SLC25A39, IL11RA, ENTR1, AC255361.1, PPP1R3F, ECI1, PALM, ARHGAP4, PSD, CH17-431G21.1, MBD3, PIGQ, MZT2A, MRPS26, RPS29, CCDC85B, BEX1, DDRGK1, UBAP1L,
TSEN34, BCRP3, SEMA6B, MFSD12, YPEL3, PLEKHG5, RING1, YJEFN3, SLC11A1, SMG9, PCSK1N, FUOM, SNHG32, ITPK1, SELENOO, KCNJ4, MARCHF9, VSTM2L, H2AC20, PAXX, MTRNR2L10, RP11-475C16.1, PDZD4, H2AC18, CTXN1,
CHTF18, PAGR1, MNT, CCDC57, OBSL1, ZFYVE28, ZACN, PIM3, RUNDC3A, PDIA2, RHOT2, SRRM3, HDHD5, TAMALIN, FXR2, SNPH, PABPN1, TPRN, ANTKMT, IGHVII-30-43, CH17-5A7.1, CORO6, AP2A1, XYLT2, SLC25A29,
RPL41, ITPKA, LRRC75A, BCAR1, DNPH1, DGCR6, POP7, TSPOAP1, TRIR, ZNF746, C2CD2L, TRAPPC14, LARP6, B4GALNT3, SCAND1, DUSP23, TAF1C, ABHD17A, FBXO2, CTDNEP1, BAIAP2L2, KCNH3, ASPHD1, IER2, FAM174C,
CDC34, SRM, RPL27A, DRC5, TSR3, APC2, SH3GLB2, AXIN2, ZNF740, SLC66A2, LENG8, FERMT3, SNRNP70, ARHGDIG, PHF1, TNK2, GP1BB, SSBP4, BICRA, RPS21, RNF215, ZFTRAF1, RIN1, COL6A1, MYPOP

Down-regulated or lower (250):
TMEM33, DCP2, DYNLT3, CCDC158, DST, UBXN7, PTPRK, SAMD8, ATP6AP2, CFL2, RP4-713B5.2, RP11-611O2.3, GRIA2, ARHGEF3, MOB4, ZNF542P, LINS1, CANX, DCD, RPE, VPS26A, RBBP4, TRNT1, DNAJA1, ZNF271P,
ARFIP1, HBS1L, SDAD1, IKZF5, GOLT1B, SLC60A2P1, FRG1KP, STAG2, BNIP3L, ETNK1, SUPT16H, CNOT4, AC006116.27, MARCHF6, SLC33A1, SDCBP, PPT1, TM9SF2, ZNF280B, KBTBD6, FBXL5, NARS1, PCNP, FBXO3, EXPH5,
NCOA4, LYRM7, EIF4G2, RMND5A, SLC41A2, CRYZL1, TENT5C, CTD-2062F14.2, AP5M1, RP11-217O12.1, PNRC2, ARCN1, RP13-643D4.1, DDX5, SLC6A15, VPS35, ENPP5, DLD, ZNF721, SNX27, RAB18, MMGT1, NSF, CD164, PGM2L1,
FOXP1, IFIT5, CFAP418, SELENOT, ASNSD1, AC084219.2, CD19, CSDE1, SNX2, RLIG1, DIPK1A, NAA50, WDR48, HDHD2, CD200, UBE2N, CBR4, ANKRD46, BZW1, GNG2, ARMC1, SRGAP2B, SBNO1, RAB33B, RABL3,
CXADR, DGKB, MDM2, SLC39A9, ZDHHC6, C9orf72, CRBN, BMS1P11, LZTFL1, ATP6V1A, TXNL1, ARF4, RP11-113I24.1, UBXN2B, RANBP6, RBM18, CCNG1, KLHL28, NEDD4L, AASDHPPT, SLC35F1, UBTFL9, DHX40, ERO1A, CCT8,
MAP1B, SCOC, AIRIM, ZNF91, HTATSF1, OTUD6B, GFM2, OXCT1, SLC24A2, NR2C2, SCFD1, PNMA2, ATP6V1C1, RNF14, BROX, C5orf15, DNAJC18, REEP5, UBE4A, CNTNAP5, RRN3, PRICKLE2, DCPH1, JAKMIP2, SLC26A3,
MCFD2, CBLL1, ANKMY2, TMEM41B, C3orf38, MT-ND5, GATAD2B, STEAP2, UFM1, RAD17, INIP, SEH1L, CTLA4, SP4, MLF1, VAMP7, PIGK, ZNF14, COQ10B, ZNF24, CPNE3, CAP2, FAF2, UPRT, STX12,
MMUT, EPRS1, RAB11A, GDAP1, BTBD9, BMS1P16, DDAH1, DPYSL2, BMPR2, BRCC3, CS, COPB2, RNF168, WDR12, GMFB, ZMYND11, EMC1, SUCLA2, NMD3, PPP6C, ZFP82, YPEL5, ATL3, C5orf22, PRKAR1A,
SKIL, LRRC40, SLC30A4, CLTC, RNF141, LAMP2, HNRNPA2B1, MAPK1IP1L, MTMR9, SSR1, NCBP2, ZNF136, LYSMD3, FARSB, ZNF708, TMX1, VTA1, ZNF430, RP11-701H24.9, ZNF512, DNTTIP2, ARL6IP1, SCAMP1, KMT2C, FYTTD1,
CACUL1, RNF6, NOXRED1, API5, GALK2, CNOT1, LMBRD1, KCNIP4, ZMPSTE24, SEC22A, PRSS37, AKAP6, HERC3, NCALD, RO60, ZC3H11A, KIDINS220, ZNF214, PCBD2, CALU, AZIN1, IDH3A, THNSL1, HNRNPH2, SAR1B
